# ZC3H7B

Organism: Homo sapiens
Source: CM4AI KOLF21J CRISPRi Gene Perturbation Atlas, Harmonizome

Up-regulated genes (222):
ZAR1, ADD3, SPDYE4, CRIM1, DOK7, SYTL4, RNF39, FAM171A1, PCDHA8, TLR4, SMPX, GOLGA6B, UGT1A10, PMCH, PNPLA1, RASSF10, DNAAF6, AKR7L, TEX53, KCNJ16, XCL1, TMEM270, SYT5, DCDC2C, TMEM121,
ABHD6, FMR1NB, IL18R1, CXCL6, PITX1, DMRT2, BMP6, H4C15, RUVBL2, SPINK14, CEP295NL, SLC4A4, PRODH2, TEX38, SAMD7, FUT5, GFRAL, C3AR1, MAGEA9, MSRA, BTNL3, BOC, ALDH3B1, ARR3, MICAL2,
ASCL5, TMPRSS6, MEIS1, ARMCX5-GPRASP2, SAA4, TMEM271, CIITA, MYO1A, AQP7, NCOA4, CEACAM20, OR13A1, IRAG2, SPATA12, PCDHB7, PRR22, PCDHB1, C10orf67, ANGPTL6, PVRIG, EDDM3A, H2AC8, ZNF558, TLE6, CHD6,
RAMP3, FKBP6, CDC123, SMPD1, CCNI2, RIMBP3C, PAPOLB, COX6A2, ZNF584, CXCR5, NYAP2, ZNF311, S100B, APOBEC3A, ARL14EPL, FANCC, ACVRL1, RASL10A, NPIPA7, PTTG2, HCRTR2, ZKSCAN3, GDE1, BTN1A1, ZNF461,
QSOX2, TDRD9, RARA, IFI44L, SLC25A2, DYDC1, SPATA9, SYCP2, INCA1, SLC36A2, NR0B1, ERMN, IL10RA, ZSWIM4, KRT28, TRAF2, FLRT3, KLHL33, GTF2F1, CD8A, NR4A3, GSDMB, ARSB, ZNF793, EGR2,
IQCN, TLR1, BUD13, GRXCR2, BMP5, NLRP9, SIGLEC5, IL31RA, CFAP65, TMEM89, KCNK9, ZNF316, CLEC5A, GPR37L1, BSX, IL5, SPACA5, CNR2, OAT, ANKRD35, VPS11, HIBADH, LGALS1, ARL17B, EMID1,
CRTC1, SPATA31F3, SCML4, OXSM, TRIML1, H3-5, NEUROG3, MYO1G, HBG1, CEP192, KIAA1755, WNT16, HUS1B, RSPO1, PEX5L, TIMELESS, NXF3, CTXN2, TBX20, P2RY8, GPR132, MAGEB1, NR1H4, VTI1B, ASXL1,
RPL14, UBE2F, FZD1, MRPS30, TTN, IRF2, ZNF99, ANGPTL3, WNT2B, MS4A13, SCUBE3, MEP1A, DMRTB1, CDH17, PHLPP2, SLFN11, APOB, FRG2, OR2D3, CACNG6, ALDH3A1, CXorf65, ADRB3, SCAP, TRIM29,
SLC39A14, TAS1R1, GBP6, MCM3AP, TBX1, KLHDC8B, LRRC71, CCDC120, DNAH12, SLC22A13, SF3B5, HNRNPA1L3, GLYR1, B4GALNT3, SMIM22, ACTR3C, CD1C, CLIP4, CFAP47, CAGE1, EIF2AK2, CIMIP7
